EPR-MCF10A
Homo sapiens, Enrichr library LINCS L1000 Ligand Perturbations

Set type: genes differentially expressed after treatment with a ligand
Resource: https://clue.io/

Up-regulated or higher (170):
ABCE1, ADAMTS1, AKAP7, AMD1, AQP3, AREG, ASF1B, ATAD2, BCLAF1, CBFB, CCN1, CCNA2, CCNB2, CD24, CD44, CDC25A, CDC6, CDK1, CENPU, CHSY1, CIT, CKS2, CNR1, COL4A1, COL4A2,
COQ8A, CSE1L, CTPS1, CTSB, CYTL1, DICER1, DKC1, DLC1, DTL, DUSP2, DUSP4, DUSP6, EGR1, EGR2, EGR3, EIF5A, ELK3, EMP3, ENO1, EVL, EZH2, F3, FABP5, FAH, FAM216A,
FAM30A, FANCI, FEN1, FKBP11, FOSL1, GEMIN4, GGH, GINS1, GINS2, GLIPR1, GNAS, GRWD1, GTPBP4, H4C3, HMGCS1, IARS1, ID1, IER2, IER3, IFITM3, IGFBP7, IGHD, ITGA6, ITM2A, KCNJ15,
KIF14, KIF2C, KLF2, KRT5, KRT6A, KRT6B, LDHB, LIG1, LIPG, LPL, MAD2L1, MAP7, MCL1, MCM10, MCM3, MCM4, MELK, MGAT2, MSX1, MXRA7, NCAPH, NELL2, NETO2, NME1, NOP16,
NUDT1, NUP188, NUP98, ODC1, ORC6, OSBPL8, PAICS, PAIP1, PBK, PBX2, PCLAF, PDE3B, PDZD2, PGC, PHLDA1, PI3, PLK1, PLK4, POLE2, PPIF, PRMT1, PRPS1, PRSS2, PTTG1, PYCR1,
QDPR, RAD51C, RFC3, RPN2, RPP38, RRS1, S100A2, SCD, SERPINE2, SFTPA2, SHC1, SLC25A15, SLIRP, SMC1A, SMC2, SPARC, SPRR1A, SPRR1B, SPRR2B, SPRR3, SRM, SRSF3, SRSF7, SSR1, TACC3,
TDP1, TESC, TEX10, TIMELESS, TLR4, TMEM185B, TMEM97, TNC, TNFRSF12A, TPX2, TRIP13, TUBB, TYMS, UAP1, UBE2N, UBE2S, WDR1, YRDC, ZIC1, ZWILCH

Down-regulated or lower (162):
ABCG2, ACKR3, ADA, ADM, ALCAM, ALDH2, ANXA4, APOB, APOD, ARNT2, BCL6, BICC1, BIRC3, BLVRB, C14orf132, CAV2, CCN5, CD40, CDH1, CEP15, CFD, CILP, COL8A2, COMP, CP,
CPB1, CPT1A, CRIP1, CRYAB, CX3CR1, CYB5R1, DERA, DHRS3, DHRS7, DLG5, DUSP3, EEF1A2, EFNA1, EGLN3, ENO2, FBLN1, FBLN2, FGFR2, FHOD3, FXR1, FXYD3, FXYD6, GAB2, GAGE3, GAS6,
GATA3, GBP2, GCNT3, GDPD5, GOLGA4, GPNMB, GSDMB, GSN, GSTA1, GULP1, H1-2, H2AC6, HBB, HEBP1, HLA-DQA1, HSPA6, HSPA8, HSPB8, HTATIP2, IDO1, IL10RB, IL13RA1, IL15, IL32, IRAG2,
IRF9, IRS1, ISG15, KLF5, KRT19, KRT23, LYZ, MAOA, MAP2K5, MB, MDK, MFAP5, MME, MMP7, MSMB, MUC1, MVP, MX1, MYO1D, NCF2, NPIPB3, NUPR1, OSBPL10, PACSIN2, PAPSS2,
PAWR, PID1, PIK3C2B, PIR, PKIG, PLAAT3, PLIN2, PLXNB2, PPL, PRKAR2B, PRUNE2, PSAP, PTGIS, PXDC1, RAB11FIP1, RAB29, RARRES1, RASSF2, RIOK3, RRAD, RRAGC, RRAGD, RTN2, S100P, SCGB2A1,
SCNN1A, SCPEP1, SCUBE2, SGCE, SLC2A3, SLC35F2, SLC6A8, SLC7A7, SMCO4, SNAP23, SNX7, SOD2, SPINT1, SPON2, STAR, STS, SULF1, SULT1A1, SYBU, SYNE2, SYNPO, TACC2, TFAP2A, TFAP2C, TNFAIP2,
TNFSF10, TOB1, TRIM29, TSC22D3, TXNRD1, USP3, VGLL4, WSB1, YPEL5, ZNF277, ZNF423, ZNF91
